# FAM104B

Organism: Homo sapiens
Source: Harmonizome dataset CM4AI KOLF21J CRISPRi Gene Perturbation Atlas
Set type: gene perturbation
Association: gene-gene perturbation associations by differential expression of gene A following perturbation of gene B
Measurement: gene expression by RNA-seq

family with sequence similarity 104, member B.  (NCBI Entrez Gene Database, 90736)

Increased expression (249):
PRB2, STX11, LGSN, RAB36, ZNF804B, SYT15, NPIPB8, GTSF1, SLC30A10, ENPP3, SCN10A, MAEL, BAIAP3, CCDC163, MEIS2, DRC5, SHE, LOC122526780, LGALS2, CCDC184, CSDC2, INSYN1, AKAP13, SLC26A9, ENTHD1,
SPAM1, RSPH6A, SLC6A4, PGBD4, SYCP1, CFHR5, GJA5, GJA4, HLX, FAM167B, PCDHB8, SELPLG, NYAP1, SPON2, SLC22A14, DCAF4L1, VSTM2A, CYTIP, LMO1, UCP1, FCRL5, TAL2, MYOM3, PTGER2, GMFG,
SMIM5, SLC25A45, TBX15, CELA3A, KYNU, ZNF467, UNC13C, ABHD16B, TOMM20L, GRXCR2, RIMBP2, CCNB3, MOGAT3, FPR2, COXFA4L2, LTB4R2, SCEL, VN1R1, APOBEC3H, C1QTNF9B, IFIT1B, TRIM31, PAPOLB, MYPN, RAG2,
PTH1R, IRAG2, CSNK2A2IP, SPMIP1, CIMIP1, CIMAP1D, LOC124903233, SPAAR, H2BW1, CCDC187, CCDC198, C10orf53, IMPG1, HTR3E, MAG, AKR1D1, CHRD, TRIM68, C1orf87, PCDHA3, RNASE4, OR4N2, COX7A1, GOLGA6L4, FCER2,
OVOL3, F5, ARL14EPL, ABCB11, PLD4, PTCHD3, CCR9, ARHGEF33, PDE1B, GZMM, ELAVL4, POU3F3, APOF, A3GALT2, CCL27, KCNK9, RGS13, TNR, ADGRA1, GRK7, ARR3, GCOM1, APOD, CABP5, SMIM22,
LRRIQ3, C5AR1, LPAR5, ANKRD33, TBC1D28, ECM1, TRIM29, PRSS55, PDCD1, HSF5, CYP1A1, KLHL41, KLK4, RELN, TG, SCNN1B, IBSP, EFCC1, REG1A, TMEM255A, ZNF835, NPM2, ZNF843, ZEB1, TEKT2,
PRM1, ERICH6B, OLFML1, CD53, CD52, ALDH3B1, BAHCC1, URAD, SPRN, TAT, GOLGA8N, LOC102724877, MT1M, MAST4, GALNT5, ZNF648, PRR35, CD8B, SERPINC1, IL33, TSHR, GH2, FUT6, DBH, DDX4,
ARSH, CARNS1, MNX1, ACADL, DAND5, RASGRF1, DNAH8, ABO, SMIM15, AOAH, TRIM34, SFRP5, ACTB, EBF1, GMPR, EFNB2, STBD1, TFAP4, SLC5A4, PLEKHM3, MDM2, LY6E, COL16A1, CDC50A, SKP2,
INTS12, MCOLN3, DDTL, OXCT1, ACTL6B, TTC27, HS3ST3A1, LAMP1, ACTA2, GLP1R, UFM1, BMP6, NELFE, ZFP1, LARP4, EPHA3, CDC34, PIAS1, DHX33, ANKRD13A, PGAP3, ZNF696, FBL, IMPA2, TUG1,
XPR1, RGMA, EXOSC1, CLN3, BLM, CPSF2, PSMA1, CA13, ADM2, NUDT5, POLN, LRRC8C, RELB, EBPL, ZRANB3, CATSPERE, GRM2, GSTM3, FLT4, CEP152, PSRC1, TIMP3, CTTNBP2NL, MAP3K9

Decreased expression (123):
- MPP7 (MAGUK p55 scaffold protein 7)
- MTARC2 (mitochondrial amidoxime reducing component 2)
- RHOBTB2 (Rho related BTB domain containing 2)
- HMSD (histocompatibility minor serpin domain containing)
- INPP5E (inositol polyphosphate-5-phosphatase E)
- DXO (decapping exoribonuclease)
- SLCO5A1 (solute carrier organic anion transporter family member 5A1)
- FBXO43 (F-box protein 43)
- TADA2B (transcriptional adaptor 2B)
- C3orf18 (chromosome 3 open reading frame 18)
- OSGEPL1 (O-sialoglycoprotein endopeptidase like 1)
- ZNG1C (Zn regulated GTPase metalloprotein activator 1C)
- C1R (complement C1r)
- KLHL15 (kelch like family member 15)
- DNAJA4 (DnaJ heat shock protein family (Hsp40) member A4)
- SOD2 (superoxide dismutase 2)
- ZNF655 (zinc finger protein 655)
- SEC24C (SEC24 homolog C, COPII component)
- SGPP2 (sphingosine-1-phosphate phosphatase 2)
- TMEM102 (transmembrane protein 102)
- HGF (hepatocyte growth factor)
- PROKR1 (prokineticin receptor 1)
- HRC (histidine rich calcium binding protein)
- PPEF1 (protein phosphatase with EF-hand domain 1)
- ALDH1L1 (aldehyde dehydrogenase 1 family member L1)
- IFI27 (interferon alpha inducible protein 27)
- TMEM100 (transmembrane protein 100)
- PAQR6 (progestin and adipoQ receptor family member 6)
- C4orf33 (chromosome 4 open reading frame 33)
- SUSD2 (sushi domain containing 2)
- LOXL4 (lysyl oxidase like 4)
- PPP1R3D (protein phosphatase 1 regulatory subunit 3D)
- MROH6 (maestro heat like repeat family member 6)
- SGMS2 (sphingomyelin synthase 2)
- SERPINF2 (serpin family F member 2)
- ELF4 (E74 like ETS transcription factor 4)
- EMILIN3 (elastin microfibril interfacer 3)
- SFRP4 (secreted frizzled related protein 4)
- TDRD10 (tudor domain containing 10)
- IGSF22 (immunoglobulin superfamily member 22)
- GGTA1 (glycoprotein alpha-galactosyltransferase 1 (inactive))
- DEUP1 (deuterosome assembly protein 1)
- H4C12 (H4 clustered histone 12)
- CALY (calcyon neuron specific vesicular protein)
- ANKDD1B (ankyrin repeat and death domain containing 1B)
- INSL3 (insulin like 3)
- GLIPR2 (GLI pathogenesis related 2)
- SMIM47 (small integral membrane protein 47)
- TEX19 (testis expressed 19)
- QARS1 (glutaminyl-tRNA synthetase 1)
- PLEKHG7 (pleckstrin homology and RhoGEF domain containing G7)
- HPD (4-hydroxyphenylpyruvate dioxygenase)
- OR2A14 (olfactory receptor family 2 subfamily A member 14)
- LEKR1 (leucine, glutamate and lysine rich 1)
- TMEM139 (transmembrane protein 139)
- PROC (protein C, inactivator of coagulation factors Va and VIIIa)
- ACSL5 (acyl-CoA synthetase long chain family member 5)
- LDB3 (LIM domain binding 3)
- SLC67A1 (solute carrier family 67 member 1)
- CCDC93 (CCC complex scaffolding subunit CCDC93)
- RP1L1 (RP1 like 1)
- MAGEE1 (MAGE family member E1)
- CABLES2 (Cdk5 and Abl enzyme substrate 2)
- PORCN (porcupine O-acyltransferase)
- MTERF3 (mitochondrial transcription termination factor 3)
- SPICP3 (Spi-C transcription factor pseudogene 3)
- CABLES1 (Cdk5 and Abl enzyme substrate 1)
- GABPB2 (GA binding protein transcription factor subunit beta 2)
- METAP1D (methionyl aminopeptidase type 1D, mitochondrial)
- RAP1GAP (RAP1 GTPase activating protein)
- UTF1 (undifferentiated embryonic cell transcription factor 1)
- RNASEH2B (ribonuclease H2 subunit B)
- ZNF627 (zinc finger protein 627)
- ASXL2 (ASXL transcriptional regulator 2)
- SEC14L5 (SEC14 like lipid binding 5)
- RPS6KB1 (ribosomal protein S6 kinase B1)
- FAM169A (family with sequence similarity 169 member A)
- NATD1 (N-acetyltransferase domain containing 1)
- RIBC2 (RIB43A domain with coiled-coils 2)
- TMEM169 (transmembrane protein 169)
- PPT1 (palmitoyl-protein thioesterase 1)
- SHOC1 (shortage in chiasmata 1)
- RFTN2 (raftlin family member 2)
- VWA1 (von Willebrand factor A domain containing 1)
- P2RY12 (purinergic receptor P2Y12)
- CCDC107 (coiled-coil domain containing 107)
- KHDRBS1 (KH RNA binding domain containing, signal transduction associated 1)
- CRTC1 (CREB regulated transcription coactivator 1)
- CDC42BPB (CDC42 binding protein kinase beta)
- MVB12A (multivesicular body subunit 12A)
- LRTM1 (leucine rich repeat transmembrane protein 1)
- RABEPK (Rab9 effector protein with kelch motifs)
- PPP1R3E (protein phosphatase 1 regulatory subunit 3E)
- CTCFL (CCCTC-binding factor like)
- TMEM79 (transmembrane protein 79)
- HSD17B8 (hydroxysteroid 17-beta dehydrogenase 8)
- MAP1A (microtubule associated protein 1A)
- LAPTM4A (lysosomal protein transmembrane 4 alpha)
- MTFP1 (mitochondrial fission process 1)
- DEF6 (DEF6 guanine nucleotide exchange factor)
- STX6 (syntaxin 6)
- ROR1 (ROR family WNT receptor 1)
- GTF2H3 (general transcription factor IIH subunit 3)
- GGH (gamma-glutamyl hydrolase)
- FAM20A (FAM20A golgi associated secretory pathway pseudokinase)
- ZIC5 (Zic family zinc finger 5)
- TMEM109 (transmembrane protein 109)
- OR3A2 (olfactory receptor family 3 subfamily A member 2)
- WDR24 (WD repeat domain 24)
- FBXO2 (F-box protein 2)
- RHOBTB1 (Rho related BTB domain containing 1)
- ZZEF1 (zinc finger ZZ-type and EF-hand domain containing 1)
- NAPRT (nicotinate phosphoribosyltransferase)
- ZMYM1 (zinc finger MYM-type containing 1)
- RAB10 (RAB10, member RAS oncogene family)
- SEZ6 (seizure related 6 homolog)
- NXPH1 (neurexophilin 1)
- DSC2 (desmocollin 2)
- RAB43 (RAB43, member RAS oncogene family)
- HK1 (hexokinase 1)
- SLC4A11 (solute carrier family 4 member 11)
- UBE3C (ubiquitin protein ligase E3C)
- SREBF1 (sterol regulatory element binding transcription factor 1)
